Organism: Homo sapiens
Source: Harmonizome dataset NIBR DRUG-seq U2OS MoA Box Gene Expression Profiles
Set type: drug perturbation
Association: gene-drug perturbation associations by differential expression of gene following drug perturbation
Measurement: gene expression by RNA-seq

Increased expression (60):
- MT2A (metallothionein 2A)
- MT1E (metallothionein 1E)
- TIMP1 (TIMP metallopeptidase inhibitor 1)
- APRT (adenine phosphoribosyltransferase)
- RPS3 (ribosomal protein S3)
- NEFH (neurofilament heavy chain)
- POLR2L (RNA polymerase II, I and III subunit L)
- TGFBI (transforming growth factor beta induced)
- SYTL3 (synaptotagmin like 3)
- MRPL41 (mitochondrial ribosomal protein L41)
- RPS18 (ribosomal protein S18)
- RPS10 (ribosomal protein S10)
- RPL19 (ribosomal protein L19)
- MT1X (metallothionein 1X)
- KRT34 (keratin 34)
- ATP5MC3 (ATP synthase membrane subunit c locus 3)
- CIAO2B (cytosolic iron-sulfur assembly component 2B)
- CCDC85B (coiled-coil domain containing 85B)
- PIKFYVE (phosphoinositide kinase, FYVE-type zinc finger containing)
- RPL18 (ribosomal protein L18)
- BOLA2B (bolA family member 2B)
- CCNI (cyclin I)
- SF3B5 (splicing factor 3b subunit 5)
- UBA52 (ubiquitin A-52 residue ribosomal protein fusion product 1)
- KRTAP2-3 (keratin associated protein 2-3)
- CKB (creatine kinase B)
- MT1H (metallothionein 1H)
- BABAM2 (BRISC and BRCA1 A complex member 2)
- COX6A1 (cytochrome c oxidase subunit 6A1)
- COX7C (cytochrome c oxidase subunit 7C)
- ETHE1 (ETHE1 persulfide dioxygenase)
- FHOD1 (formin homology 2 domain containing 1)
- CHMP2A (charged multivesicular body protein 2A)
- ACTN2 (actinin alpha 2)
- MAFF (MAF bZIP transcription factor F)
- VGF (VGF nerve growth factor inducible)
- KCNQ2 (potassium voltage-gated channel subfamily Q member 2)
- SSR4 (signal sequence receptor subunit 4)
- RPL36 (ribosomal protein L36)
- FXYD1 (FXYD domain containing ion transport regulator 1)
- JPT1 (Jupiter microtubule associated homolog 1)
- PPM1J (protein phosphatase, Mg2+/Mn2+ dependent 1J)
- RPL38 (ribosomal protein L38)
- SYP (synaptophysin)
- CSNK2B (casein kinase 2 beta)
- ATP6V0B (ATPase H+ transporting V0 subunit b)
- RHOG (ras homolog family member G)
- TMEM205 (transmembrane protein 205)
- ATOX1 (antioxidant 1 copper chaperone)
- TMEM258 (transmembrane protein 258)
- RPLP2 (ribosomal protein lateral stalk subunit P2)
- GSN (gelsolin)
- RPL31 (ribosomal protein L31)
- CYP1A1 (cytochrome P450 family 1 subfamily A member 1)
- UBL5 (ubiquitin like 5)
- LAMTOR2 (late endosomal/lysosomal adaptor, MAPK and MTOR activator 2)
- FRMD6 (FERM domain containing 6)
- PIH1D1 (PIH1 domain containing 1)
- IMPDH2 (inosine monophosphate dehydrogenase 2)
- COX5B (cytochrome c oxidase subunit 5B)

Decreased expression (57):
SERPINH1 TNNT2 CXCL14 EHMT2 MAB21L4 AP1M2 POLGARF GPC1 KRT75 CPA4 SMIM29 FAM3A PARVA CENPM SMARCB1 TP53I13 PDLIM2 SCARA3 SPAG7 HDGF TNS1 ADI1 CHAC1 COL1A1 PTP4A3
TAGLN EDN2 DDIT4 C6orf15 NINJ1 MFAP2 MN1 EPHB3 FCGRT HNRNPC SQSTM1 PCNT TNNI3 GLS2 WNT6 PLEKHJ1 SUMO2 RBFA NCKAP5L UFC1 WNT11 C19orf33 FAM219B RARRES2 LAMA5
IRAK1 LGALS3BP MSI2 TENT5B FSTL1 NPPC TADA2B

Set: AD-51-ZE47_1uM
Dose=1uM, Sulpiride, Dopamine D2 Antagonists;Carbonic Anhydrase Type VII Inhibitors targeting CA7, CA12, DRD2 (Novartis, 5355)
Link: https://pubchem.ncbi.nlm.nih.gov/compound/5355
